Gene set: CPC015 A549 24H-mitomycin c-10.0
Species: Homo sapiens
Database: Enrichr library LINCS L1000 Chem Pert
Set type: genes differentially expressed after treatment with a drug or compound
Resource: https://clue.io/

Up-regulated or higher (109):
AAGAB ACOX1 ALDH1L1 ALG12 ANAPC5 ANKRD26 AP2B1 APBB2 APOE ARHGAP19 ARHGAP33 ARHGAP35 ARMC6 ASB4 ASMTL ATP2B2 ATXN1 ATXN2L BCL2L13 BIN3 CALD1 CARD8 CASC3 CCHCR1 CCND2
CD4 CD44 CDC40 CDK5RAP3 CEP164 CLCNKB CLEC10A CNOT1 CNPPD1 COL4A3 CPSF7 CREBBP CYP2A7P1 DDB2 DDX31 DGCR6L DPT DSN1 DYNC1LI2 DYRK2 EIF3B EN1 ENTPD4 ESR1 F3
FERMT2 FN1 GUF1 HACL2 HEXB HIC2 HNRNPL HSPA13 HTR3A HTT IGFBP6 IMPG1 ITCH ITM2B KIF18B KRT19P2 LMO4 LOC145678 LSM14A MAP4K5 NFKBIA NOP14-AS1 NOX4 NPRL3 NRG1
P4HA2 PDE4DIP PEA15 PLPBP PLXNB2 PNOC PNP PPFIBP2 PPP1R17 PRNP PTMA QPCTL RAB3GAP2 RAD50 RETSAT RHOV RTN3 SND1-IT1 SOS2 STAC STAT3 STK10 TAF1A TATDN2 TCP10L3
TG TIMELESS TLR8 TMEM59L TNFRSF25 UBE2C UBQLN2 ZNF646 ZRSR2

Down-regulated or lower (133):
- CLEC1B (C-type lectin domain family 1 member B)
- BMP6 (bone morphogenetic protein 6)
- GALR1 (galanin receptor 1)
- TBP (TATA-box binding protein)
- DDR1 (discoidin domain receptor tyrosine kinase 1)
- CHRNG (cholinergic receptor nicotinic gamma subunit)
- NPRL2 (NPR2 like, GATOR1 complex subunit)
- AGK (acylglycerol kinase)
- CASKIN2 (CASK interacting protein 2)
- UBE3B (ubiquitin protein ligase E3B)
- ATP6V1D (ATPase H+ transporting V1 subunit D)
- APEH (acylaminoacyl-peptide hydrolase)
- FCMR (Fc mu receptor)
- NUDT21 (nudix hydrolase 21)
- USP14 (ubiquitin specific peptidase 14)
- COBLL1 (cordon-bleu WH2 repeat protein like 1)
- CCT5 (chaperonin containing TCP1 subunit 5)
- SMNDC1 (survival motor neuron domain containing 1)
- CDHR1 (cadherin related family member 1)
- LSR (lipolysis stimulated lipoprotein receptor)
- CASP3 (caspase 3)
- UTP25 (UTP25 small subunit processome component)
- NPC1 (NPC intracellular cholesterol transporter 1)
- ADGRE3 (adhesion G protein-coupled receptor E3)
- HFE (homeostatic iron regulator)
- HOOK1 (hook microtubule tethering protein 1)
- CENPE (centromere protein E)
- ACKR5 (atypical chemokine receptor 5)
- CAMSAP1 (calmodulin regulated spectrin associated protein 1)
- AGPAT4 (1-acylglycerol-3-phosphate O-acyltransferase 4)
- ESRRA (estrogen related receptor alpha)
- ELAVL1 (ELAV like RNA binding protein 1)
- ASIC3 (acid sensing ion channel subunit 3)
- CHIT1 (chitinase 1)
- MELK (maternal embryonic leucine zipper kinase)
- ZNF586 (zinc finger protein 586)
- STX4 (syntaxin 4)
- CYP1A1 (cytochrome P450 family 1 subfamily A member 1)
- POU5F1P4 (POU class 5 homeobox 1 pseudogene 4)
- RAC2 (Rac family small GTPase 2)
- EMX1 (empty spiracles homeobox 1)
- ALDOA (aldolase, fructose-bisphosphate A)
- CRB1 (crumbs cell polarity complex component 1)
- TRPV6 (transient receptor potential cation channel subfamily V member 6)
- COL11A2 (collagen type XI alpha 2 chain)
- CACYBP (calcyclin binding protein)
- IARS2 (isoleucyl-tRNA synthetase 2, mitochondrial)
- NIPSNAP1 (nipsnap homolog 1)
- COL19A1 (collagen type XIX alpha 1 chain)
- ATF4 (activating transcription factor 4)
- CR2 (complement C3d receptor 2)
- B4GALT3 (beta-1,4-galactosyltransferase 3)
- BMP1 (bone morphogenetic protein 1)
- PTK2B (protein tyrosine kinase 2 beta)
- ZNF862 (zinc finger protein 862)
- CCL5 (C-C motif chemokine ligand 5)
- AASDHPPT (aminoadipate-semialdehyde dehydrogenase-phosphopantetheinyl transferase)
- AGPAT1 (1-acylglycerol-3-phosphate O-acyltransferase 1)
- ARMH3 (armadillo like helical domain containing 3)
- PIN1 (peptidylprolyl cis/trans isomerase, NIMA-interacting 1)
- RRP8 (ribosomal RNA processing 8)
- TMCO1 (transmembrane and coiled-coil domains 1)
- LRP10 (LDL receptor related protein 10)
- GNG11 (G protein subunit gamma 11)
- FDFT1 (farnesyl-diphosphate farnesyltransferase 1)
- GABRG2 (gamma-aminobutyric acid type A receptor subunit gamma2)
- CYP2D6 (cytochrome P450 family 2 subfamily D member 6 (gene/pseudogene))
- DFFA (DNA fragmentation factor subunit alpha)
- DDX19A (DEAD-box helicase 19A)
- STAT5B (signal transducer and activator of transcription 5B)
- ACTL7A (actin like 7A)
- RBM15B (RNA binding motif protein 15B)
- SKIC2 (SKI2 subunit of superkiller complex)
- AMIGO2 (adhesion molecule with Ig like domain 2)
- DSG2 (desmoglein 2)
- FBXO11 (F-box protein 11)
- GLI2 (GLI family zinc finger 2)
- TPM1 (tropomyosin 1)
- CALM1 (calmodulin 1)
- ASCL1 (achaete-scute family bHLH transcription factor 1)
- EIF4EBP1 (eukaryotic translation initiation factor 4E binding protein 1)
- COL2A1 (collagen type II alpha 1 chain)
- UBE2J1 (ubiquitin conjugating enzyme E2 J1)
- TMA16 (translation machinery associated 16 homolog)
- CLN3 (CLN3 lysosomal/endosomal transmembrane protein, battenin)
- AMZ2 (archaelysin family metallopeptidase 2)
- EHMT1 (euchromatic histone lysine methyltransferase 1)
- COASY (Coenzyme A synthase)
- AOPEP (aminopeptidase O (putative))
- PLS1 (plastin 1)
- CEACAM7 (CEA cell adhesion molecule 7)
- FLJ42627 (uncharacterized LOC645644)
- CD8B (CD8 subunit beta)
- CTSS (cathepsin S)
- CSNK1G1 (casein kinase 1 gamma 1)
- COMT (catechol-O-methyltransferase)
- CD8A (CD8 subunit alpha)
- DAXX (death domain associated protein)
- RAB21 (RAB21, member RAS oncogene family)
- CALR (calreticulin)
- IQGAP1 (IQ motif containing GTPase activating protein 1)
- FGFR2 (fibroblast growth factor receptor 2)
- BAD (BCL2 associated agonist of cell death)
- CD86 (CD86 molecule)
- ARFIP2 (ARF interacting protein 2)
- ALDH9A1 (aldehyde dehydrogenase 9 family member A1)
- CORO1A (coronin 1A)
- DNAH17 (dynein axonemal heavy chain 17)
- CHIC2 (cysteine rich hydrophobic domain 2)
- CACNG5 (calcium voltage-gated channel auxiliary subunit gamma 5)
- DIAPH1 (diaphanous related formin 1)
- SOCS2 (suppressor of cytokine signaling 2)
- EML3 (EMAP like 3)
- EHD1 (EH domain containing 1)
- AMH (anti-Mullerian hormone)
- B3GALT1 (beta-1,3-galactosyltransferase 1)
- ATP2C1 (ATPase secretory pathway Ca2+ transporting 1)
- ALDH4A1 (aldehyde dehydrogenase 4 family member A1)
- TOR4A (torsin family 4 member A)
- ARPC5 (actin related protein 2/3 complex subunit 5)
- CCDC144A (coiled-coil domain containing 144A)
- GNA11 (G protein subunit alpha 11)
- GLP2R (glucagon like peptide 2 receptor)
- POU2F2 (POU class 2 homeobox 2)
- EVX1 (even-skipped homeobox 1)
- CHL1 (cell adhesion molecule L1 like)
- CEP85 (centrosomal protein 85)
- ASCC3 (activating signal cointegrator 1 complex subunit 3)
- CENPC (centromere protein C)
- ATRX (ATRX chromatin remodeler)
- BNC2 (basonuclin zinc finger protein 2)
- ATP5PB (ATP synthase peripheral stalk-membrane subunit b)
- BATF (basic leucine zipper ATF-like transcription factor)
